Cell-Autonomous Enhancement Secretory Att-20 GSE132321 3
Mus musculus, Enrichr library RNAseq Automatic GEO Signatures Mouse

Study: GSE132321
Set type: genes differentially expressed between conditions of a GEO RNA-seq study

Up-regulated or higher (250):
Ablim2 Acly Acsl3 Acss2 Actg1 Adm2 Ahsg AI593442 Aldh1l2 Aldoa Aldoc Amfr Ankrd37 Anxa4 Anxa5 Hap1 Arfgap1 Por Arhgef17 Armcx3 Arpc1b Arrb1 Atf3 Atf4 Atp2b2
AW551984 B3galt5 Babam2 Bckdha Bnip3 Bnip3l Bsg Btbd2 Btbd8 Btg2 Cacna1h Cacnb1 Calml4 Capns1 Carhsp1 Ccni Cd63 Cd74 Cd9 Cdk14 Celf5 Cerk Chac1 Chpf2 Cirbp
Cited2 Cmip Col14a1 Col18a1 Copb2 Cpe Creb3l2 Ctnnbip1 Cttn Cuedc1 Cyb5r3 Cyp51 Dach2 Dctn2 Ddit4 Derl3 Dhcr7 Dhrs7 Dlg4 Dnm1 Dock6 Dpm1 Egln1 Egr2 Elapor1
Elf3 Eno1 Eno2 Epm2a Ero1a Espn Esyt3 Fads1 Fads2 Fam114a1 Fam162a Fbxo32 Fetub Ffar4 Fhad1 Fkbp14 Fndc10 Fuca1 Gabarap Galnt11 Gamt Gapdh Gm4735 Gm8181 Golga2
Gpi1 Grb10 Grb7 Grin1 Gsdma Gys1 H2-T23 Higd1a Hk1 Hk2 Hlcs Hmgcl Hmgcr Hmgcs1 Hpn Hs3st1 Hspa12a Dap Ift20 Insig1 Kbtbd11 Kcnab2 Kcnh2 Kdelr3 Kdm5d
Klk1 Klk11 Klk1b27 Krt18 Krt8 Lbh Leprot Lpin1 Lrp2bp Lrrc10b Lss Ltbp3 Lypd8l Maged1 Map1lc3b Mapk8ip1 Mapre3 Mapt Marchf10 Marchf9 Mgat3 Mgat4b Mknk2 Mpp2 Msmo1
Mst1 Mt3 Mvd Mxd4 Myh11 Myo1h Nbr1 Ncald Ndrg1 Ndrg4 Necab3 Nol4 Nsdhl Nxpe4 Nxph4 Oaz2 Ormdl3 P4ha1 P4hb Pcdh10 Pdk1 Pea15a Pex7 Pfkp Pgghg
Pgk1 Pglyrp1 Pgm2 Pierce2 Pink1 Pip4k2c Pkm Pla2g2d Pla2g5 Plekhb2 Plekhg5 Pnma8b Podxl2 Prkar2b Prr13 Prrc1 Qng1 Qsox1 R3hdm4 Rab3d Rab6b Rcn3 Resp18 Rims3 Rnf157
RP23-253I14.4 RP24-77E13.4 Scd1 Scd2 Scg5 Scn1b Scnn1a Sdcbp2 Sel1l3 Selenbp1 Sema3f Septin9 Serinc2 Serpine1 Sgms2 Slc17a7 Slc25a1 Slc25a23 Slc27a1 Slc38a10 Slc38a3 Smarca1 Smim1 Smim14 Sncb
Sox4 Sqle Sqor Add1 Stat3 Syn2 Timp2 Tm7sf2 Tmbim6 Tmem132b Tmem151a Tmem59 Trp53i11 Trpm4 Txnip Ucp2 Ulk4 Upk3a Vat1 Vcl Ypel3 Ypel4 Ypel5 Zcchc12 Zfp746

Down-regulated or lower (250):
Acadl, Acp3, Adcy1, Aen, Agfg1, Ahctf1, Ahcy, Akr1b1, Akr1c14, Amotl2, Ankrd26, Anp32e, Apc, Apobec2, Aqp1, Arhgap19, Aspm, Atf5, Atic, Aurka, Baz1a, Bcar3, Bcl2, Bst2, Bysl,
Cacybp, Calca, Carmil1, Ccna2, Ccnb1, Ccnyl1, Cd55, Cdc20, Cdc42ep3, Cenpe, Cenpf, Cgn, Cherp, Chml, Cip2a, Cmah, Cmss1, Cr1l, Creb3l1, Crebbp, Cse1l, Cxcr4, Cyria, Dbt, Ddx3x,
Ddx46, Depdc1a, Dhcr24, Dio2, Dkc1, Dnah14, Dnajc1, Dnm3, Doc2b, Ece1, Ect2, Ehd2, Eif4g2, Eif5, Elac2, Elavl2, Elavl3, Ephb3, Erap1, Ets1, Exosc9, Fam167a, Fgfr2, Flvcr1, Fnbp1l,
Foxm1, Frrs1, Gadd45b, Gls, GM10040, Cycs, Gm10409, Gm10774, Gm13237, Gm15127, Gm15387, Gm28035, Gm3020, Gm3164, Gm3239, Gm8279, Gm9531, GM9864, Gnaq, Gpatch4, Gper1, Gpr161, Gpx2, Grik2, Grwd1,
Gusb, Hdgf, Heatr1, Heg1, Hmgb2, Hmgn5, Hmmr, Hnrnpa2b1, Hnrnph1, Hnrnpu, Hs6st1, Hspd1, Hus1, Idh3a, Ifrd1, Ifrd2, Il6ra, Impa1, Incenp, Ints2, Iqgap3, Iqsec3, Itsn2, Ivns1abp, Jade1,
Jam3, Kcnj11, Kcnq5, Kif11, Kif14, Kif18b, Kif20b, Kif23, Kif4, Kmt5a, Las1l, Lmnb1, Ly6e, Lyz2, Map4k4, Mgat4a, Mical1, Mis18bp1, Mmp15, Mmp16, Mpc2, Mpdz, Mrpl15, mt-Cytb, mt-Nd4,
Mtap, Mtr, Myo19, Myof, Ncaph, Nectin3, Nefh, Nek2, Nek7, Neurod2, Noct, Nomo1, Nop58, Nopchap1, Nptx1, Nuak2, Nucks1, Nucleolin, Nusap1, Nwd1, Orc2, Otud6b, Parpbp, Pcdhb3, Pclaf,
Pdlim1, Pigk, Pik3r1, Pimreg, Pitrm1, Plk1, Plk4, Pmf1, Pno1, Podxl, Polq, Polr1b, Pom121, Ppa1, Ppid, Ppip5k2, Prc1, Prr11, Psrc1, Ptma, Ptprd, Rab3gap1, Rap1gap2, Rbms1, Rdx,
Rgs4, Rras2, Rrm2, Rrs1, Rybp, Saxo6, Scg2, Scml4, Sec11c, Serbp1, Serpine2, Set, Sf3b1, Sh3kbp1, Ska1, Skil, Slc2a5, Slc38a6, Slfn9, Sln, Sltm, Sorbs2, Spats2l, Spock1, St8sia4,
Stard13, Stk17b, Synpo2, Sytl2, Tfpi, Tgm2, Thbs1, Tlk1, Tmed1, Top1, Top2a, Trak2, Trim59, Trp53, Trpc4, Ttf2, Ube2c, Umps, Usp24, Vwde, Wdr12, Wdr3, Wdr31, Xylt1, Zfta
